Organism: Homo sapiens
Source: Enrichr library L1000 Kinase and GPCR Perturbations
Set type: genes differentially expressed after knockdown, knockout, mutation or overexpression of the named gene
Resource: https://clue.io/

Up-regulated or higher (300):
RSL24D1, RFX1, WDR73, NPC1L1, BAIAP2, ID2B, SLC25A11, H2BC10, SRRT, SAXO6, FARS2, DUSP26, ARSF, ZNF529, PKD2L2, HES2, CEACAM3, BMP7, RBMXL2, HAO2, MMADHC, WSCD1, SYNPO2L, HPS1, FUT9,
LTB4R2, CASZ1, NR3C2, TNPO2, TUBA1A, GP1BB, NOP2, RAX, SEMA4A, GOLGA4, SNRNP200, CATR1, C8orf44, PHF20L1, CACNG3, GRIK5, TYROBP, MPIG6B, ZNF768, IST1, CASP5, B9D1, RAPGEFL1, MYOZ2, GRK1,
PCDHGA8, ZNF771, CBLB, IGKV1-5, ATP11A, LRTM1, NFATC4, CARS2, MMP1, GFRA2, FEZF2, AGAP2, DYNC2I1, ZZEF1, PNRC1, MAGEA8, UBXN2B, KIF3B, ABCB8, ZNF160, NECTIN1, CARS1, RUNX1T1, GABRB2, XYLB,
SPTAN1, MAGOH, SHC3, EDN3, DDX51, TNPO3, NACA4P, CEND1, RPL35A, RPGR, IL17A, TEX13B, CSNK1D, EPN2, NGLY1, GNL3LP1, GATA2, RXFP3, CDH7, ZNF780B, MTSS1, ALPI, FAM120C, CDK5RAP3, PLEKHA2,
EPB41L4A, SLCO5A1, CCDC70, PRKAA1, TRBC1, F11, RFXANK, N4BP2L2-IT2, ACOX3, ZNF204P, CNPY3, DAPK1, KCNK7, LOC100131825, CCNG2, PARP8, TAX1BP1, SGSM3, DLX2, RGS6, LTBP4, KCNQ3, TUT1, GFRA1, A4GALT,
WDR25, CNNM1, MST1, ATG5, RABEP1, MAOA, PPP2R5D, RABGGTB, MTSS2, TXK, ZSCAN2, TCP1, FUZ, S100A5, MINK1, TNFSF12, CSNK1E, PDX1, NT5C, DSTN, SIPA1L1, SRD5A3, C2CD3, PTMS, VEZT,
CCT7, RALGPS1, CHD4, HAUS2, RAP1GAP, ANGPTL3, PCDHA10, C5, MYO15A, OR3A2, KIR2DL1, PPP1R3A, PCGF1, DTWD1, LRRC23, AGER, PRKN, JPH2, ALDOB, PITX3, SGTA, MKRN3, TAF1C, LOC100272216, RPL13,
MLL4, NOL12, WRAP53, ZNF335, IKZF3, CFAP69, CEP131, SYTL2, NQO1, EPHA7, SACK1E, NDUFB4, MAP3K13, ZXDC, PCBP1, RGS1, HES1, FGA, KDM8, PDCD6, XDH, SIPA1L3, LBX1, ZNF446, DNAAF8,
ABHD14A, CLTB, ZFAND3, RASAL1, TTLL5, ALDH1L1, ZNF12, LINC01587, ECHDC2, DGKG, SERPIND1, MYH8, RANBP3, KCNV1, IL18RAP, IGKV1D-8, CDH19, MBTD1, ADRA1A, NEUROG3, REPS1, PIN1P1, GDF11, MGRN1, DCAF13,
MTUS2, C2CD2L, SEC14L5, NCLN, TRAC, PRSS8, GP9, CCDC40, MAPK4, ATP5IF1, PAX7, TUBGCP2, COX7C, GYS2, ETV1, TAS2R7, KATNIP, SIX2, GRIN1, NLGN3, GZMA, PHB2, SPACA1, FOXL2, HOXA7,
GRIA4, PHAF1, ILF3, CDK20, ACTA1, TFCP2, FSD1, PPBPP2, NPAS1, ZNF76, C8A, FBP1, MCF2L2, RAB17, DNAJB5, SPATA1, SPRED2, CACNG2, SLC2A2, RPL18, DLL3, GZMK, PKNOX2, MASP2, FOXL1,
ADCYAP1R1, ERC2-IT1, KCNA6, GALR2, CYRIB, APC2, CXCL6, BRINP1, RPL7, NOP14-AS1, ANKRD2, NSF, ANGPT4, PDCD1, NALF2, GRM5, TENT5A, SIRT7, LOC92249, SNX6, SSTR5, FAIM2, SIGLEC7, SOX15, LOC647070

Down-regulated or lower (300):
ABCF3 ACP2 ADCY10 AGO2 AHDC1 AMELY AQP2 ARHGAP24 ARHGAP5 ARHGEF17 ASPM ATG10 ATP1B1 ATP1B3 BACE1 BAIAP2L2 BLZF1 BMP8A BORA BRCA1 BRD1 BRD7P3 BTN2A2 BUB1 CCDC30
CCDC33 CCDC86 CCIN CCL22 CCN4 CD36 CDC25A CDCA3 CDKN3 CEP112 CETN3 CHD1L CHEK2 CHRNB3 CLEC1B CLN3 CMKLR1 COL18A1 COL9A3 COLEC10 CPED1 CSF2RB CSTF1 CTNS CTRC
CTRL CYCS CYLC1 CYLC2 CYP2A7P1 CYP2U1 DARS1 DDC DDO DDX19A DEFB126 DENND4B DMD DNAJB12 DNAJB6 DNAJC22 ECE2 EDAR EFCAB14 EGR4 EIF2B3 EIF2S2 ELAVL2 ERCC8 EREG
ERP44 EXOSC2 F2RL3 FAM124B FAM66D FCHO1 FCHSD2 FTSJ3 GABRA6 GATA4 GFM1 GGPS1 GIMAP6 GJA8 GJD2 GNPDA1 GPATCH2 GPC5 GPR107 GPR75 GRIN2B GSG1 GTF3C3 HAPLN1 HOXC5
HOXD9 HTRA2 HYOU1 IARS2 IL22 IL23A IL27RA INF2 INO80D INTS14 ITGA2 ITGB3 ITIH5 JPT2 KCNA1 KCNAB3 KIAA0408 KIF20B KIF2C KRT35 KRT83 KRTAP2-4 LEF1 LGALS2 LIG1
LIMS1 LOC100130331 LOC730227 LUZP4 MAGEA11 MAGEC2 MAK16 MAML3 MAN1A2 MAP3K3 MAPK11 MCM10 MCM2 MCM6 METTL5 MLEC MOSPD2 MRPL40 MRPS2 MS4A5 MSH4 MSH6 MTNR1A MTNR1B MYO19
MYO3A NDUFS4 NEUROG1 NFE2L2 NKAPD1 NOTCH1 NOX3 NPY4R NR2C1 NSDHL NSMCE4A NUDT7 NUP85 NXT1 OPA3 OR2B6 OR2J2 OR2S2 OR2W1 OR6A2 OSBPL10 OSBPL11 PAPOLG PCBD1 PDCD10
PDGFB PDS5B PFKFB1 PFKFB2 PGAP6 PICALM PIGZ PKM PKP4 PLA1A PLA2G12A PNLIPRP1 POM121L9P POPDC2 PPFIA1 PPP2R1B PPP2R5A PPY PRR3 PTENP1 PTGER3 PTMA PTPN9 RAB3GAP2 RAD51
RAD54B RCN3 RETSAT RFC2 RFPL3 RFWD3 RHBDD3 RHO RIOX1 ROBO4 RPL13A RPL39 RPL39L RPP14 RPS15 RPS16 RPS3 RPS6 RRH RTCB SAMSN1 SCN11A SCN7A SERINC3 SERINC5
SF3A1 SFRP5 SGCB SH3BP2 SH3YL1 SIK2 SIRPB1 SLC10A3 SLC13A2 SLC16A10 SLC20A2 SLC22A4 SLC25A30 SLC29A1 SLC43A3 SLC5A6 SLC6A2 SLCO1A2 SNAP25 SOCS2 SORT1 SOX9 SP4 SPAG7 SPINT3
SPTLC1 SPTLC2 SSBP2 STAG3L1 STX2 SV2B SYCP1 TACR1 TAL1 TBC1D13 TCHH TCP10L TEDC2 TEX30 THEM6 TIA1 TIMM17A TIMM9 TMEM127 TMEM80 TOPBP1 TRAIP TRPM3 TRPV1 TSC1
TSN TTC4 TTLL4 TXNRD1 TYRO3 TYRP1 UBA2 UBAC1 UBE2I UBR7 URB1 URB2 WDR4 YIPF4 YIPF5 ZFY ZFYVE16 ZIM2 ZMYM3 ZMYM6 ZNF16 ZNF180 ZNF280B ZNF702P ZW10

Gene list: CAMK2G knockdown 96h PC3
